Organism: Homo sapiens
Source: Harmonizome dataset LINCS L1000 CMAP CRISPR Knockout Consensus Signatures
Set type: gene perturbation
Association: gene-gene associations by differential expression of gene A following perturbation of gene B
Measurement: gene expression by L1000 assay

Increased expression (250):
IFI44L, KCNJ16, CXCL14, IFI6, MX1, IFIT1, OAS2, IFI27, ISG15, IFI44, NTRK2, AQP1, FGF1, WASHC4, ZFP36L2, PRKCA, HOPX, SNAP25, OAS3, TMEM255A, TIMM22, SCGB2A2, MT1E, SRGN, NFIB,
SPARC, SP110, ADO, PLAAT4, DAXX, OAS1, ANXA1, IFIT3, TRIM22, HERC6, SCRG1, SPRED2, PDE4B, LAMP3, GNAS, AQP3, EGR2, TNFSF10, PTHLH, EIF5A, RNASET2, RSAD2, RPS6KA2, CRABP1, XPNPEP1,
GAP43, HERC5, MAB21L2, MX2, GALNT6, CXCL12, ISG20, RFNG, TMEM140, NRN1, SEMA5A, MT1X, DUSP6, ADIRF, EDN3, LRP4, MT1H, STK17A, NCAN, LAMC2, GIMAP6, LGALS3, MT1HL1, PMP2, SOX9,
RAPGEF5, GRB7, KRT7, RTN1, SPOCK1, MT1F, KRT14, LRRN3, MYO1C, PSMB9, PIP, TNFAIP3, EFHD1, CX3CL1, STOM, FBP1, HNMT, XPO7, SLC16A4, DNAJC6, ADD3, HSPA8, GOLM1, ALCAM, SGK1,
RAB29, MT1G, CLIC5, GIMAP4, NT5E, BHLHE41, MT2A, SYNM, GABARAPL1, PLK1, AKAP12, NES, MSN, TRPS1, IFIT5, IFIH1, PGAP3, IFIT2, PNMA8A, WDTC1, PDCD4, RIGI, BAMBI, OXTR, ACTA2,
RGS5, RNF128, PARP12, ACAT2, ARMCX1, PLIN2, SLC4A4, TSPAN8, GLDC, CCL22, STAT1, POSTN, PSMB8, ARNT2, GOLGA8A, IRF7, CSGALNACT1, TUBB2B, LCP1, CYP27B1, A2M, FEZ1, PLGRKT, MARCKSL1, FA2H,
ADRA2A, PDLIM4, SAT1, SORBS3, ICAM2, IFI16, HCRT, CYP1B1, SLC12A2, IRF9, NPY1R, PRPF4, DIPK1A, ARHGAP29, RGS4, MAOB, MAF, FMO1, TLR4, MEOX2, ARHGDIB, RGS1, CRYBG1, PLSCR4, CHST7,
LY75, CHST11, CHPT1, SP100, ABCG2, SEMA6A, ELF5, GRIA1, SYT11, VIM, RARRES1, CAMTA1, MXI1, LGALS4, SCPEP1, TRAPPC3, P2RX5, MGP, RIN2, THBS2, GABRP, AQP4, MARCHF8, TRIM14, MIA,
PITX3, DNAJB2, PROM1, LGALS13, PLCL1, CD53, BSDC1, DPYD, ACSF2, JAM2, SLC26A3, S100A10, TNC, SLC7A7, TM4SF4, RGS2, CXCL5, FXYD5, ANPEP, ENTPD1, HOXC10, PHOX2B, LTBP2, SARAF, STMN4,
NDE1, PTPRZ1, HEY1, ITGA3, PNMA2, CASP10, OLIG2, LINC00623, RFTN1, ADAM12, CD83, PLAAT3, LEPR, FABP7, HSP90AA1, TNFRSF10B, PDE1A, TG, SGCG, MDK, SLC1A1, RAPGEF2, PELI1, TAC1, HSD17B2

Decreased expression (249):
CHAC1, TNNT1, SERPINF1, MB, S100A9, RHOBTB3, CKM, TTN, CHKB, CRISP3, LCN2, S100A8, PLA2G2A, HP, ACTA1, LOXL1, PTGS2, FGG, PITX1, SRD5A1, HSPB1, TPSAB1, EPHX1, ACTN1, CST3,
TNNC1, MYL1, DES, TNNC2, APOA2, SLN, GNA11, APOA1, MBL2, TNNI2, AKR1C2, LYN, SCNN1A, STXBP2, ACTC1, RARRES2, COXFA4L2, SLPI, RRS1, SLC7A5, SERPINB2, COQ8A, BMP4, TTR, ALDH3A2,
KLHL41, EXPH5, CFB, PPL, LGR5, NXN, ENO3, MYL2, SPON2, PERP, AGT, FBLN1, MLPH, HS2ST1, SKIC2, AK1, SCGB2A1, CILP, MECOM, ABCB6, AHSG, SPON1, OSR2, TGM3, SST,
ACTN2, ELN, MRPL12, RPS4Y1, MAP7, ANKRD11, PKM, COL16A1, TPM4, MYL11, P3H2, LTF, FOXA2, PDZRN3, GRK2, AMH, ENAH, EPHA4, UBE2G2, ATP2A3, CACNA2D2, RXRA, AKR1B1, AKR1C1, NFATC3,
COL4A5, GSE1, ZKSCAN1, SERPINB8, INPP5A, SCARB1, ABHD17A, RESF1, CA3, FCER1A, FLNA, TGFB1, KCND3, SYNE3, PAXIP1, SYPL1, NPTN, SLC7A11, LSS, NFIC, COL6A2, BSG, NEAT1, CENPM, ATP2B4,
NFE2, MMP9, SSBP2, SRF, S100A12, PRKAR2B, TNNI1, S100A7, SLC39A6, MYO5C, CD34, CREB1, PYGL, UBL3, SMPX, DLK1, IMPA2, CERK, AURKB, DHRS2, ESRP2, H1-0, RAPSN, KRAS, PDLIM3,
NOTCH1, SERPINB3, TMEM259, S100A2, MMP1, NELL2, FGA, FST, KLK11, HSD11B1, SHMT2, ATP2A2, CABIN1, COL5A1, CLGN, SERPINE2, NAMPT, YBX3, KRT6A, AKR1B10, COG7, AGPAT2, S100P, MGST2, ERBB3,
CCP110, IDH1, PHACTR2, MPC2, CBX6, ARMC1, WDR7, PCGF3, PLCXD1, ESR1, TNNT3, TOX3, LTBP1, ASS1, CSRP3, LRBA, MYOT, G0S2, SEMA3B, ALDH3A1, VTN, GPRC5C, LSM7, ACTN4, NVL,
KLHDC3, AMBP, TNFAIP2, APOB, SNAI2, CITED2, OVGP1, KLC1, RCHY1, THBS4, ITGA2B, ADIPOR2, SELENBP1, CCNL2, KRT16, MYH2, AEBP1, TM7SF2, EMP1, MZF1, MYBPC2, GSTA4, OAZ1, MAT2A, CRK,
AKAP8L, UBE2M, CXCL9, POLR2L, KANK2, MSRB2, PTP4A3, EML3, SLC26A2, EPHB2, IFITM3, FAM114A1, CNPY3, YME1L1, DUSP1, EPHB6, RPS5, MSRB1, IDH3A, CHST1, PNN, VWA1, REC8, NAA15

Gene list: KCNQ3
potassium channel, voltage gated KQT-like subfamily Q, member 3. This gene encodes a protein that functions in the regulation of neuronal excitability. The encoded protein forms an M-channel by associating with the products of the related KCNQ2 or KCNQ5 genes, which both encode integral membrane proteins. M-channel currents are inhibited by M1 muscarinic acetylcholine receptors and are activated by retigabine, a novel anti-convulsant drug. Defects in this gene are a cause of benign familial neonatal convulsions type 2 (BFNC2), also known as epilepsy, benign neonatal type 2 (EBN2). Alternative splicing of this gene results in multiple transcript variants. [provided by RefSeq, May 2014] (NCBI Entrez Gene Database, 3786)
Link: https://ncbi.nlm.nih.gov/gene/3786
